Screen: Decreased resistance to drug in CH12F3, Ellipticine 0.147 µM
Species: Mus musculus
Database: BioGRID ORCS
Description: The authors combined chemical screens using 36 DNA-damaging compounds with targeted CRISPR knockout screens focused on 414 DNA repair genes in the mouse CH12F3 lymphoma cell line.
Cells: CH12F3 (Lymphoma Cell Line)
Setup: Drug Exposure, 12 Days, Ellipticine 0.147 µM
Phenotype: response to chemicals
Library: CRISPRn targeted mouse library (Liu, 2020) (CRISPRn, knockout, Cas9)
Format: Pool, negative selection
Genes scored: 566
Analysis: MaGeCK
Hit criterion: Score.1 (p-Value) < 0.05 AND Score.2 (FDR) < 0.05
Study: Liu X (2020), PMID 32355287

Hits (48):
- Pcna (proliferating cell nuclear antigen): p-Value 4.96e-06
- Abraxas1 (BRCA1 A complex subunit): p-Value 4.96e-06
- Fancm (Fanconi anemia, complementation group M): p-Value 4.96e-06
- Lig4 (ligase IV, DNA, ATP-dependent): p-Value 4.96e-06
- Ruvbl1 (RuvB-like AAA ATPase 1): p-Value 4.96e-06
- Xrcc5 (X-ray repair complementing 5): p-Value 4.96e-06
- Fzr1 (fizzy and cell division cycle 20 related 1): p-Value 2.48e-05
- Polq (polymerase (DNA directed), theta): p-Value 3.47e-05
- Mus81 (MUS81 structure-specific endonuclease subunit): p-Value 3.47e-05
- Mdc1 (mediator of DNA damage checkpoint 1): p-Value 5.46e-05
- Cdca5 (cell division cycle associated 5): p-Value 6.45e-05
- Nhej1 (non-homologous end joining factor 1): p-Value 8.44e-05
- Xrcc2 (X-ray repair complementing 2): p-Value 8.44e-05
- Prkdc (protein kinase, DNA activated, catalytic polypeptide): p-Value 0.000114
- Trim28 (tripartite motif-containing 28): p-Value 0.000164
- Esco2 (establishment of sister chromatid cohesion N-acetyltransferase 2): p-Value 0.000174
- Brcc3 (BRCA1/BRCA2-containing complex, subunit 3): p-Value 0.000194
- Supt6 (SPT6, histone chaperone and transcription elongation factor): p-Value 0.000253
- Smc1a (structural maintenance of chromosomes 1A): p-Value 0.000263
- Rpl13a (ribosomal protein L13A): p-Value 0.000273
- Hinfp (histone H4 transcription factor): p-Value 0.000342
- Helq (helicase, POLQ-like): p-Value 0.000362
- Fancc (Fanconi anemia, complementation group C): p-Value 0.000432
- Hmgb1 (high mobility group box 1): p-Value 0.000452
- Pold1 (polymerase (DNA directed), delta 1, catalytic subunit): p-Value 0.00072
- Fancb (Fanconi anemia, complementation group B): p-Value 0.000789
- Eef1e1 (eukaryotic translation elongation factor 1 epsilon 1): p-Value 0.000819
- Ercc6l (excision repair cross-complementing rodent repair deficiency complementation group 6 like): p-Value 0.000829
- Exo1 (exonuclease 1): p-Value 0.000918
- Faap100 (Fanconi anemia core complex associated protein 100): p-Value 0.000928
- Smc3 (structural maintenance of chromosomes 3): p-Value 0.000958
- Uimc1 (ubiquitin interaction motif containing 1): p-Value 0.00134
- Ppp4c (protein phosphatase 4, catalytic subunit): p-Value 0.00139
- Fancf (Fanconi anemia, complementation group F): p-Value 0.00162
- Pole2 (polymerase (DNA directed), epsilon 2 (p59 subunit)): p-Value 0.00168
- Ddx11 (DEAD/H box helicase 11): p-Value 0.00181
- Xrcc6 (X-ray repair cross complementing 6): p-Value 0.00185
- Palb2 (partner and localizer of BRCA2): p-Value 0.00216
- Ruvbl2 (RuvB-like AAA ATPase 2): p-Value 0.00216
- Apex2 (apurinic/apyrimidinic endonuclease 2): p-Value 0.00222
- Paxip1 (PAX interacting (with transcription-activation domain) protein 1): p-Value 0.00258
- Lig3 (ligase III, DNA, ATP-dependent): p-Value 0.00289
- Rad54l (RAD54 like (S. cerevisiae)): p-Value 0.00311
- Rad9a (RAD9 checkpoint clamp component A): p-Value 0.00348
- Fancg (Fanconi anemia, complementation group G): p-Value 0.00356
- Parp1 (poly (ADP-ribose) polymerase family, member 1): p-Value 0.00358
- Babam1 (BRISC and BRCA1 A complex member 1): p-Value 0.00359
- Fanca (Fanconi anemia, complementation group A): p-Value 0.0037
